# BRD-A58767537_afatinib_MCF10A_3_h_1.11_um

Organism: Homo sapiens
Source: Harmonizome dataset LINCS L1000 CMAP Signatures of Differentially Expressed Genes for Small Molecules
Set type: small molecule perturbation
Association: gene-small molecule associations by differential expression of gene following small molecule perturbation
Measurement: gene expression by L1000 assay

Increased expression (28):
- 1060P11.3
- ACKR3 (atypical chemokine receptor 3)
- ALDH1A1 (aldehyde dehydrogenase 1 family member A1)
- APOD (apolipoprotein D)
- CLU (clusterin)
- FGFR2 (fibroblast growth factor receptor 2)
- FGFR3 (fibroblast growth factor receptor 3)
- GLUL (glutamate-ammonia ligase)
- GREM1 (gremlin 1, DAN family BMP antagonist)
- HMMR (hyaluronan mediated motility receptor)
- ID2 (inhibitor of DNA binding 2)
- IDH2 (isocitrate dehydrogenase (NADP(+)) 2)
- MMP1 (matrix metallopeptidase 1)
- MTSS1 (MTSS I-BAR domain containing 1)
- OLFM1 (olfactomedin 1)
- PIK3R1 (phosphoinositide-3-kinase regulatory subunit 1)
- PLCB1 (phospholipase C beta 1)
- SDC2 (syndecan 2)
- SERPINA3 (serpin family A member 3)
- SESN1 (sestrin 1)
- SLC2A5 (solute carrier family 2 member 5)
- SULF1 (sulfatase 1)
- TCF4 (transcription factor 4)
- TNS1 (tensin 1)
- TSC22D3 (TSC22 domain family member 3)
- TWIST1 (twist family bHLH transcription factor 1)
- TXNIP (thioredoxin interacting protein)
- TXNL4B (thioredoxin like 4B)

Decreased expression (72):
G0S2 SFRP1 THBD PHLDA1 CCL20 JUNB EMP1 DLX2 PHLDA2 F3 FOSL1 DUSP5 ADORA2B MAP7 CAMK2N1 DUSP4 NRIP1 DUSP6 PLAU ISG15 ODC1 LIF KLF10 SOWAHC ENC1
ALDH1A3 LAMC2 HK2 MAFF MYC SCG5 EGR2 TNFRSF12A AMIGO2 IFI44 MIR22HG NR4A2 PLAUR ADRB2 HBEGF LGALS2 SPRY4 IFIT1 ZFP36L1 IER3 DUSP10 CSNK1E EGR3 ARHGEF2 SLC20A1
BIK HES1 EPCAM STX1A CLDN4 YRDC CCN1 UAP1 SOX9 FHL2 PLAT SPRY2 IL1B SMURF2 HOXA10 VEGFA IER2 NOP56 FJX1 EGR1 NAV3 CRISP3
